Organism: Homo sapiens
Source: Harmonizome dataset LINCS L1000 CMAP Signatures of Differentially Expressed Genes for Small Molecules
Set type: small molecule perturbation
Association: gene-small molecule associations by differential expression of gene following small molecule perturbation
Measurement: gene expression by L1000 assay

Increased expression (56):
- 1060P11.3
- AREG (amphiregulin)
- ARG2 (arginase 2)
- ARHGEF2 (Rho/Rac guanine nucleotide exchange factor 2)
- ASNS (asparagine synthetase (glutamine-hydrolyzing))
- ATF3 (activating transcription factor 3)
- ATF4 (activating transcription factor 4)
- ATP2B1 (ATPase plasma membrane Ca2+ transporting 1)
- ATP6V1D (ATPase H+ transporting V1 subunit D)
- AZGP1 (alpha-2-glycoprotein 1, zinc-binding)
- BCL6 (BCL6 transcription repressor)
- CCNG2 (cyclin G2)
- CD44 (CD44 molecule (IN blood group))
- CEP57 (centrosomal protein 57)
- CFB (complement factor B)
- CHAC1 (ChaC glutathione specific gamma-glutamylcyclotransferase 1)
- CTH (cystathionine gamma-lyase)
- DDIT4 (DNA damage inducible transcript 4)
- DENND5A (DENN domain containing 5A)
- DUSP1 (dual specificity phosphatase 1)
- DUSP4 (dual specificity phosphatase 4)
- ENPP1 (ectonucleotide pyrophosphatase/phosphodiesterase 1)
- ETS2 (ETS proto-oncogene 2, transcription factor)
- FADS1 (fatty acid desaturase 1)
- FDFT1 (farnesyl-diphosphate farnesyltransferase 1)
- FOXO3 (forkhead box O3)
- H1-0 (H1.0 linker histone)
- HMGCS1 (3-hydroxy-3-methylglutaryl-CoA synthase 1)
- IER3 (immediate early response 3)
- IFRD1 (interferon related developmental regulator 1)
- INSIG1 (insulin induced gene 1)
- LDLR (low density lipoprotein receptor)
- MAFF (MAF bZIP transcription factor F)
- MICAL2 (microtubule associated monooxygenase, calponin and LIM domain containing 2)
- MSLN (mesothelin)
- MSMO1 (methylsterol monooxygenase 1)
- MYC (MYC proto-oncogene, bHLH transcription factor)
- NFIL3 (nuclear factor, interleukin 3 regulated)
- NFKBIA (NFKB inhibitor alpha)
- NIBAN1 (niban apoptosis regulator 1)
- PHGDH (phosphoglycerate dehydrogenase)
- PSPH (phosphoserine phosphatase)
- RPL37A (ribosomal protein L37a)
- RRAS2 (RAS related 2)
- SCD (stearoyl-CoA desaturase)
- SDC4 (syndecan 4)
- SFRP1 (secreted frizzled related protein 1)
- SLC38A1 (solute carrier family 38 member 1)
- SLC38A2 (solute carrier family 38 member 2)
- SLC7A11 (solute carrier family 7 member 11)
- TGIF1 (TGFB induced factor homeobox 1)
- TMEM158 (transmembrane protein 158)
- TNFAIP6 (TNF alpha induced protein 6)
- TRIB3 (tribbles pseudokinase 3)
- TSC22D3 (TSC22 domain family member 3)
- VEGFA (vascular endothelial growth factor A)

Decreased expression (21):
LGALS3BP, IFI44L, SRC, IFIT1, ABCA8, CLDN18, HOXC6, AKAP12, FABP5, S100A9, HSPA1A, WFS1, C1QB, CANT1, HEY1, ALDH1A3, CCDC86, SRSF7, PDLIM1, TUBB, TCN1

Gene list: BRD-K64517075_-666_MCF7_6.0_h_10.0_um
